# emetine-4243

Organism: Homo sapiens
Source: Harmonizome dataset CMAP Signatures of Differentially Expressed Genes for Small Molecules
Set type: small molecule perturbation
Association: gene-small molecule associations by differential expression of gene following small molecule perturbation
Measurement: gene expression by microarray

Increased expression (100):
- ACKR3 (atypical chemokine receptor 3)
- ADM (adrenomedullin)
- ADPRM (ADP-ribose/CDP-alcohol diphosphatase, manganese dependent)
- ALOXE3 (arachidonate epidermal lipoxygenase 3)
- ARID5B (AT-rich interaction domain 5B)
- ARL14 (ARF like GTPase 14)
- ATF3 (activating transcription factor 3)
- BCL3 (BCL3 transcription coactivator)
- BHLHE40 (basic helix-loop-helix family member e40)
- BIRC3 (baculoviral IAP repeat containing 3)
- CDKN2AIP (CDKN2A interacting protein)
- CLCN6 (Cl-/H+ antiporter 6)
- CLK4 (CDC like kinase 4)
- COL4A6 (collagen type IV alpha 6 chain)
- CSF2 (colony stimulating factor 2)
- CXCL2 (C-X-C motif chemokine ligand 2)
- CYP1A1 (cytochrome P450 family 1 subfamily A member 1)
- CYP1B1 (cytochrome P450 family 1 subfamily B member 1)
- DDB2 (damage specific DNA binding protein 2)
- DHRS2 (dehydrogenase/reductase 2)
- DLX2 (distal-less homeobox 2)
- DMBT1 (deleted in malignant brain tumors 1)
- DNMBP (dynamin binding protein)
- DUSP1 (dual specificity phosphatase 1)
- EDN1 (endothelin 1)
- EFNA1 (ephrin A1)
- EGR1 (early growth response 1)
- EGR2 (early growth response 2)
- ENC1 (ectodermal-neural cortex 1)
- FRMD4B (FERM domain containing 4B)
- GADD45B (growth arrest and DNA damage inducible beta)
- GATA3 (GATA binding protein 3)
- GEM (GTP binding protein overexpressed in skeletal muscle)
- GPR87 (G protein-coupled receptor 87)
- H1-2 (H1.2 linker histone, cluster member)
- H2AC25 (H2A clustered histone 25)
- H2AC6 (H2A clustered histone 6)
- H2BC10 (H2B clustered histone 10)
- H2BC11 (H2B clustered histone 11)
- H2BC12L (H2B clustered histone 12 like)
- H2BC21 (H2B clustered histone 21)
- H2BC5 (H2B clustered histone 5)
- H2BC8 (H2B clustered histone 8)
- H3C10 (H3 clustered histone 10)
- H4C4 (H4 clustered histone 4)
- H4C8 (H4 clustered histone 8)
- HES1 (hes family bHLH transcription factor 1)
- HOXA1 (homeobox A1)
- ICAM1 (intercellular adhesion molecule 1)
- ID3 (inhibitor of DNA binding 3)
- IKBKE (inhibitor of nuclear factor kappa B kinase subunit epsilon)
- IL1A (interleukin 1 alpha)
- IL24 (interleukin 24)
- IL6 (interleukin 6)
- ING3 (inhibitor of growth family member 3)
- IRF1 (interferon regulatory factor 1)
- JUN (Jun proto-oncogene, AP-1 transcription factor subunit)
- KCNJ2 (potassium inwardly rectifying channel subfamily J member 2)
- KLF2 (KLF transcription factor 2)
- KLF4 (KLF transcription factor 4)
- KLF6 (KLF transcription factor 6)
- KLF7 (KLF transcription factor 7)
- KMO (kynurenine 3-monooxygenase)
- LRP5L (LDL receptor related protein 5 like (pseudogene))
- MAP3K14 (mitogen-activated protein kinase kinase kinase 14)
- MT1F (metallothionein 1F)
- MT1M (metallothionein 1M)
- NFKBIA (NFKB inhibitor alpha)
- NFKBIE (NFKB inhibitor epsilon)
- OVGP1 (oviductal glycoprotein 1)
- PDE4B (phosphodiesterase 4B)
- PER1 (period circadian regulator 1)
- PIM1 (Pim-1 proto-oncogene, serine/threonine kinase)
- PPP1R15A (protein phosphatase 1 regulatory subunit 15A)
- PRKRIP1 (PRKR interacting protein 1)
- PTHLH (parathyroid hormone like hormone)
- RAD52 (RAD52 DNA repair protein)
- RIPK4 (receptor interacting serine/threonine kinase 4)
- RND1 (Rho family GTPase 1)
- ROR1 (ROR family WNT receptor 1)
- RUNX1 (RUNX family transcription factor 1)
- SAFB (scaffold attachment factor B)
- SFPQ (splicing factor proline and glutamine rich)
- SLC30A1 (solute carrier family 30 member 1)
- ST7L (suppression of tumorigenicity 7 like)
- STC2 (stanniocalcin 2)
- STX1A (syntaxin 1A)
- TIPARP (TCDD inducible poly(ADP-ribose) polymerase)
- TNFAIP3 (TNF alpha induced protein 3)
- TP53 (tumor protein p53)
- TUFT1 (tuftelin 1)
- TXNIP (thioredoxin interacting protein)
- ZNF16 (zinc finger protein 16)
- ZNF235 (zinc finger protein 235)
- ZNF274 (zinc finger protein 274)
- ZNF350 (zinc finger protein 350)
- ZNF442 (zinc finger protein 442)
- ZNF571 (zinc finger protein 571)
- ZNF606 (zinc finger protein 606)
- ZNF671 (zinc finger protein 671)

Decreased expression (96):
- ANXA2P1 (annexin A2 pseudogene 1)
- ZDHHC18 (zDHHC palmitoyltransferase 18)
- STBD1 (starch binding domain 1)
- CERK (ceramide kinase)
- HIPK2 (homeodomain interacting protein kinase 2)
- MBTD1 (mbt domain containing 1)
- AMMECR1 (AMMECR nuclear protein 1)
- TBL1XR1 (TBL1X/Y related 1)
- TNFSF12 (TNF superfamily member 12)
- SNORA21 (small nucleolar RNA, H/ACA box 21)
- GRM4 (glutamate metabotropic receptor 4)
- RGS19 (regulator of G protein signaling 19)
- SLC9A2 (solute carrier family 9 member A2)
- SNHG3 (small nucleolar RNA host gene 3)
- SERINC5 (serine incorporator 5)
- MSL1 (MSL complex subunit 1)
- RPL23AP32 (ribosomal protein L23a pseudogene 32)
- AXIN1 (axin 1)
- ABCD3 (ATP binding cassette subfamily D member 3)
- NTSR1 (neurotensin receptor 1)
- LPCAT1 (lysophosphatidylcholine acyltransferase 1)
- LOC100127972
- RUFY2 (RUN and FYVE domain containing 2)
- CDC50A (cell division cycle 50 P4-ATPase accessory subunit A)
- FZD4 (frizzled class receptor 4)
- IL36RN (interleukin 36 receptor antagonist)
- CLN6 (CLN6 transmembrane ER protein)
- INHBB (inhibin subunit beta B)
- SOX12 (SRY-box transcription factor 12)
- EFNA3 (ephrin A3)
- CD68 (CD68 molecule)
- CIDEB (cell death inducing DFFA like effector b)
- MSX1 (msh homeobox 1)
- BCL7A (BAF chromatin remodeling complex subunit BCL7A)
- ARB2A (ARB2 cotranscriptional regulator A)
- CRABP2 (cellular retinoic acid binding protein 2)
- STIM1 (stromal interaction molecule 1)
- DSPP (dentin sialophosphoprotein)
- GBX2 (gastrulation brain homeobox 2)
- ITGA2 (integrin subunit alpha 2)
- PLEKHG6 (pleckstrin homology and RhoGEF domain containing G6)
- ADAMTS1 (ADAM metallopeptidase with thrombospondin type 1 motif 1)
- PTGER2 (prostaglandin E receptor 2)
- PLBD1 (phospholipase B domain containing 1)
- VGF (VGF nerve growth factor inducible)
- KLF13 (KLF transcription factor 13)
- AGPAT5 (1-acylglycerol-3-phosphate O-acyltransferase 5)
- B4GALT5 (beta-1,4-galactosyltransferase 5)
- TRMT9B (tRNA methyltransferase 9B (putative))
- MFSD6 (major facilitator superfamily domain containing 6)
- JCAD (junctional cadherin 5 associated)
- CDON (cell adhesion associated, oncogene regulated)
- LOC202181
- MACIR (macrophage immunometabolism regulator)
- ATG16L1 (autophagy related 16 like 1)
- PTGFR (prostaglandin F receptor)
- NUBPL (NUBP iron-sulfur cluster assembly factor, mitochondrial)
- PRKX (protein kinase cAMP-dependent X-linked catalytic subunit)
- FAM20B (FAM20B glycosaminoglycan xylosylkinase)
- UNC119B (unc-119 lipid binding chaperone B)
- MFGE8 (milk fat globule EGF and factor V/VIII domain containing)
- HDAC4 (histone deacetylase 4)
- SULT1B1 (sulfotransferase family 1B member 1)
- VPS33A (VPS33A core subunit of CORVET and HOPS complexes)
- ERN2 (endoplasmic reticulum to nucleus signaling 2)
- CD302 (CD302 molecule)
- HSPA1A (heat shock protein family A (Hsp70) member 1A)
- KANSL3 (KAT8 regulatory NSL complex subunit 3)
- ZMAT3 (zinc finger matrin-type 3)
- LPGAT1 (lysophosphatidylglycerol acyltransferase 1)
- CCNE2 (cyclin E2)
- PLEKHB2 (pleckstrin homology domain containing B2)
- TMEM212 (transmembrane protein 212)
- SLC38A1 (solute carrier family 38 member 1)
- NOD1 (nucleotide binding oligomerization domain containing 1)
- FZD8 (frizzled class receptor 8)
- ALDH3A1 (aldehyde dehydrogenase 3 family member A1)
- RGCC (regulator of cell cycle)
- DMTN (dematin actin binding protein)
- LY6D (lymphocyte antigen 6 family member D)
- ANP32A-IT1 (ANP32A intronic transcript 1)
- MYO15A (myosin XVA)
- FBXO2 (F-box protein 2)
- UNKL (unk like zinc finger)
- TMEM121 (transmembrane protein 121)
- RAPGEFL1 (Rap guanine nucleotide exchange factor like 1)
- LLPH (LLP homolog, long-term synaptic facilitation factor)
- MTSS2 (MTSS I-BAR domain containing 2)
- PDZD8 (PDZ domain containing 8)
- FST (follistatin)
- HELLS (helicase, lymphoid specific)
- OR2F1 (olfactory receptor family 2 subfamily F member 1)
- CCNE1 (cyclin E1)
- F2R (coagulation factor II thrombin receptor)
- SMG1 (SMG1 nonsense mediated mRNA decay associated PI3K related kinase)
- CLN8 (CLN8 transmembrane ER and ERGIC protein)
